Organism: Homo sapiens
Source: Harmonizome dataset CMAP Signatures of Differentially Expressed Genes for Small Molecules
Set type: small molecule perturbation
Association: gene-small molecule associations by differential expression of gene following small molecule perturbation
Measurement: gene expression by microarray

Increased expression (98):
ABCC2, ADAM3A, ALDOB, AQR, ARNT, ARRB1, ART1, ATP2A2, BAZ1B, BMP8A, CADM3, CALB1, CALB2, CASP5, CD82, CD8A, CEP43, CLPS, COL1A1, CYP4F8, DLC1, DNAAF8, DOCK6, DSCR4, DTX2,
DUSP9, ELOVL5, ETV5, F5, FBLN1, FBXL2, FBXW10B, FHL1, FLOT1, FLT4, GALC, GALNT3, GNA15, GPC1, GPR3, HCFC1, HDLBP, HLA-DPA1, HOXB6, HP, IBA57, IGFBP5, IGHMBP2, ISG20L2, ITM2C,
KLHL22, KLHL29, LEFTY1, LIN7A, LTC4S, MAP2K7, MARK4, MDM2, MIIP, MLLT10, NFKBIB, NIPAL2, NOTCH4, NR2E3, OTUD4, PASK, PCYT1B, PDE1C, PIM2, PSD4, PTPN11, PTPRA, RAD52, RAPGEF2, RCAN3,
RIMBP2, RLN1, S100A8, SELP, SH3BP2, SIGLEC1, SIK2, SIPA1L3, SLC5A2, SMR3A, SPRY2, STXBP6, TMEM212, TMOD1, TMT1A, TUBA3C, UPK2, YIF1B, ZMIZ2, ZNF286A, ZNF862, ZSCAN12, ZSCAN2

Decreased expression (98):
- SPSB1 (splA/ryanodine receptor domain and SOCS box containing 1)
- GATB (glutamyl-tRNA amidotransferase subunit B)
- FAIM (Fas apoptotic inhibitory molecule)
- USP18 (ubiquitin specific peptidase 18)
- NCAM2 (neural cell adhesion molecule 2)
- LMNB1 (lamin B1)
- ARRB2 (arrestin beta 2)
- BCL9 (BCL9 transcription coactivator)
- B4GALNT1 (beta-1,4-N-acetyl-galactosaminyltransferase 1)
- POLI (DNA polymerase iota)
- H2BC17 (H2B clustered histone 17)
- PIP5K1C (phosphatidylinositol-4-phosphate 5-kinase type 1 gamma)
- PDPR (pyruvate dehydrogenase phosphatase regulatory subunit)
- ZNF492 (zinc finger protein 492)
- MBTD1 (mbt domain containing 1)
- OSMR (oncostatin M receptor)
- PRSS8 (serine protease 8)
- KLHL2 (kelch like family member 2)
- MPI (mannose phosphate isomerase)
- TBL1XR1 (TBL1X/Y related 1)
- C1orf159 (chromosome 1 open reading frame 159)
- SYNGR3 (synaptogyrin 3)
- KDM5C (lysine demethylase 5C)
- ADCY6 (adenylate cyclase 6)
- DGKD (diacylglycerol kinase delta)
- PIN1 (peptidylprolyl cis/trans isomerase, NIMA-interacting 1)
- TUT1 (terminal uridylyl transferase 1, U6 snRNA-specific)
- SLC8B1 (solute carrier family 8 member B1)
- PCSK7 (proprotein convertase subtilisin/kexin type 7)
- KCNK15 (potassium two pore domain channel subfamily K member 15)
- STAG3L1 (STAG3 cohesin complex component like 1 (pseudogene))
- TMEM254 (transmembrane protein 254)
- RBM23 (RNA binding motif protein 23)
- RAD54L2 (RAD54 like 2)
- FAAH (fatty acid amide hydrolase)
- WASF1 (WASP family member 1)
- TMEM38B (transmembrane protein 38B)
- MINDY1 (MINDY lysine 48 deubiquitinase 1)
- FAM30A (family with sequence similarity 30 member A)
- PTTG3P (pituitary tumor-transforming 3, pseudogene)
- SLC29A2 (solute carrier family 29 member 2)
- AP3M2 (adaptor related protein complex 3 subunit mu 2)
- SLC41A3 (solute carrier family 41 member 3)
- NSMF (NMDA receptor synaptonuclear signaling and neuronal migration factor)
- PRSS22 (serine protease 22)
- LOXL1 (lysyl oxidase like 1)
- FGGY (FGGY carbohydrate kinase domain containing)
- WDR62 (WD repeat domain 62)
- TRAPPC14 (trafficking protein particle complex subunit 14)
- TYK2 (tyrosine kinase 2)
- SEC61A2 (SEC61 translocon subunit alpha 2)
- MAP3K6 (mitogen-activated protein kinase kinase kinase 6)
- CYP2J2 (cytochrome P450 family 2 subfamily J member 2)
- LGALS3BP (galectin 3 binding protein)
- ANKRD36 (ankyrin repeat domain 36)
- FBXL6 (F-box and leucine rich repeat protein 6)
- EXOC2 (exocyst complex component 2)
- SOX12 (SRY-box transcription factor 12)
- CLDN15 (claudin 15)
- ITPRID2 (ITPR interacting domain containing 2)
- TRIM5 (tripartite motif containing 5)
- CNKSR1 (connector enhancer of kinase suppressor of Ras 1)
- PPP4R3B (protein phosphatase 4 regulatory subunit 3B)
- SLC38A12 (solute carrier family 38 member 12)
- MAPKBP1 (mitogen-activated protein kinase binding protein 1)
- HGSNAT (heparan-alpha-glucosaminide N-acetyltransferase)
- CASD1 (CAS1 domain sialic acid O acetyltransferase 1)
- MXD3 (MAX dimerization protein 3)
- ZNF430 (zinc finger protein 430)
- MYO1E (myosin IE)
- DCAF17 (DDB1 and CUL4 associated factor 17)
- ADGRE5 (adhesion G protein-coupled receptor E5)
- FBXW7 (F-box and WD repeat domain containing 7)
- LRFN3 (leucine rich repeat and fibronectin type III domain containing 3)
- KAT2B (lysine acetyltransferase 2B)
- SEZ6L2 (seizure related 6 homolog like 2)
- ZFP69B (ZFP69 zinc finger protein B)
- FOXA1 (forkhead box A1)
- DNM1 (dynamin 1)
- CISH (cytokine inducible SH2 containing protein)
- ASPHD1 (aspartate beta-hydroxylase domain containing 1)
- DYNC2H1 (dynein cytoplasmic 2 heavy chain 1)
- GAREM1 (GRB2 associated regulator of MAPK1 subtype 1)
- TUBGCP5 (tubulin gamma complex component 5)
- CCNT1 (cyclin T1)
- AXIN1 (axin 1)
- SLC27A6 (solute carrier family 27 member 6)
- TRIP10 (thyroid hormone receptor interactor 10)
- ELOVL4 (ELOVL fatty acid elongase 4)
- SLC26A6 (solute carrier family 26 member 6)
- L2HGDH (L-2-hydroxyglutarate dehydrogenase)
- GLI3 (GLI family zinc finger 3)
- PEX26 (peroxisomal biogenesis factor 26)
- LZTFL1 (leucine zipper transcription factor like 1)
- IL4R (interleukin 4 receptor)
- SCG2 (secretogranin II)
- PUS7L (pseudouridine synthase 7 like)
- MNX1 (motor neuron and pancreas homeobox 1)

Gene set: milrinone-7210
